Organism: Homo sapiens
Source: Harmonizome dataset LINCS L1000 CMAP Signatures of Differentially Expressed Genes for Small Molecules
Set type: small molecule perturbation
Association: gene-small molecule associations by differential expression of gene following small molecule perturbation
Measurement: gene expression by L1000 assay

Increased expression (74):
CHI3L1 SCGB2A2 ID4 PDLIM5 BCL11A IFRD2 RAB29 TM4SF1 PAPSS2 HMGA2 FZD7 RALA CCND1 SYNE3 COMP SFRP1 DRC9 SNCA MAN1A1 RRAGD FST XIST ITPR3 FHL1 PEG3
NOTCH2NLA ZBTB16 CHL1 F13A1 ANKRD36B COL10A1 EGR3 PRAME ITM2A GUSBP3 POSTN MAOA ADRB2 MFAP5 FEZ1 MAP4K4 IRS1 TGFBR3 LTBP1 LAMC2 NMT2 CYBRD1 LMO3 H2BC8 SRPX
DOCK4 AKAP12 DARS1 F2R 1060P11.3 DUSP22 ISG20 STK26 GAGE3 ADAMTS5 BHLHE41 STAT3 CIRBP TANK MAGEB2 TRPS1 DNAJB2 DNAJC6 MAST4 F2RL1 RASGRP1 CD44 CCN2 MXRA7

Decreased expression (66):
FOLR1, KIFBP, PSAT1, PHGDH, PCNA, IGHM, TCIM, RGS1, TMEM176B, ALDH1A1, MLLT11, SMCO4, TCN1, SEL1L3, CTPS1, PLOD2, CEACAM6, CENPU, DDIT4, CXCL9, MLEC, SCNN1A, MTHFD2, GINS1, NME1,
PFKFB3, CCND2, RAD23B, HMGCS1, SLPI, PPP1R3C, SLC16A3, PGK1, FGG, TMEM97, PLAC8, BNIP3, EZH2, MCM2, PGAM1, TYMS, EIF4EBP1, FBN2, GPX2, CYB5A, NET1, SPINK1, PCP4, GBP1, FGFR2,
TARS1, IGKV4-1, MYCBP, SUB1, SRGN, ICMT, ASCC3, DTL, PKM, AK2, LYN, UCHL1, LIMCH1, RRBP1, TMEM47, SDHC

Set: BRD-K68174511_torin-2_HS578T_24_h_0.04_um
